# BRD-K46419649_-666_HT29_6.0_h_10.0_um

Organism: Homo sapiens
Source: Harmonizome dataset LINCS L1000 CMAP Signatures of Differentially Expressed Genes for Small Molecules
Set type: small molecule perturbation
Association: gene-small molecule associations by differential expression of gene following small molecule perturbation
Measurement: gene expression by L1000 assay

Increased expression (78):
1060P11.3, ABCB6, ABCC6, ACAA1, ADD3, AKR1C1, AKR1C2, AKR1C3, AMACR, ASS1, ATP6AP1, BLVRB, BRD8, CASP7, CCDC28A, CCNG2, CDK19, CEBPA, CFD, CYP1B1, DAPK1, DCPH1, DDB2, DDIT4, DDX17,
DDX3Y, DNAJB2, EIF1AY, EPB41L3, ERBB3, FOLR1, FTH1, GATA2, GPX4, HBP1, HMGN3, HMOX1, HOXC6, HSDL2, HSPB1, IFIT1, IMPA2, KDM5D, KIF14, KIF20A, MAOA, MINDY1, NDRG1, NEAT1, NHERF1,
NPC2, NQO1, NUPR1, NUSAP1, OLR1, OSR2, PDZK1, PIK3C2B, PIR, POR, PPL, PRKCD, PRR15L, RPS4Y1, RXRA, SEC22B, SULT1A1, SULT1C2, SUOX, TMT1A, TNFSF10, TOB1, TSC22D3, TXNIP, UCP2,
VAMP8, VWA5A, WDTC1

Decreased expression (150):
CHD7, BOP1, CD44, AMIGO2, TRMT1, ABCE1, INPP1, EREG, ALDH1A3, RRS1, PTPN12, LIF, UPP1, TPD52, YRDC, TEX10, TPM4, PNN, ACTN1, IPO4, UCK2, CD200, THBS1, DDX21, PRNP,
GPM6B, NXT1, E2F5, GTPBP4, SOX9, NT5E, TMEM158, RIOX2, KCTD12, DUSP5, RUBCNL, EPHA2, NOP16, ADAM19, EMP1, MYC, FOSL1, GNL3, RRP12, NDUFAF4, ELOVL6, EXOSC4, WDR3, MAFF, DUSP2,
PWP2, FABP5, CPE, PTRH2, PPRC1, ID4, TNC, PTGS2, SLC25A32, PITPNC1, ITGA6, CTPS1, TNFRSF12A, DUSP6, SV2A, PHLDA2, EGR3, FJX1, SPRY4, TRIB2, ADORA2B, NOP2, PLAUR, NOC3L, CCDC86,
CEACAM1, DUSP7, SOWAHC, NOLC1, NETO2, PUM3, SLC35F2, DKC1, MCL1, TFPI2, DPH2, MAP2K3, WDR43, MGLL, PLAT, TMEM45A, SLC20A1, FAM3C, AREG, DDX10, GRWD1, SRM, NOP56, SINHCAF, PAK1IP1,
SPARCL1, TUBB2B, GLS, RSL1D1, DIMT1, RGS2, SPRY2, XIST, CSNK1E, MAK16, SCGB2A2, RPP40, PNO1, MRTO4, MTCL1, NME1, ZFP36L2, GEM, SYNCRIP, PRR7, RRP1B, SNAI2, PUS7, DUSP4, PHLDA1,
HBEGF, IER3, CNN3, P2RX5, PNP, LTF, BYSL, MT1X, GART, LDLR, CXCL8, TWNK, FAM216A, RASA1, IL1RAP, HOMER1, MMP9, AMD1, KRT23, SCG5, ODC1, GRPEL1, STC1, URB2, FHL2
